Set: CPC004 HA1E 24H-deoxyandirobin lactone-10.0
Species: Homo sapiens
Database: Enrichr library LINCS L1000 Chem Pert
Set type: genes differentially expressed after treatment with a drug or compound
Resource: https://clue.io/

Up-regulated or higher (21):
BLOC1S1, CTRB2, ZNF787, ENDOU, BLNK, HESX1, PTMA, ANKRA2, ZNHIT3, ALDH6A1, IL16, PRR5, LONP2, EHD1, SNHG20, ATP6V0C, NR4A2, ADRA1A, EPB41L2, ITGBL1, GNL3L

Down-regulated or lower (34):
ABCC6, ABCC8, ACOX1, ADCY9, ADM, AFF1, ALPK1, ANKRD34C, ANO10, ATP2B2, ATP6V0E1, ATXN2L, BEND5, BUB1, CACNA1I, CDC14A, CDK10, CDK13, CEP164, CHML, COPZ1, CPSF1, CTNNA1, CUL5, DOCK6,
FOXN1, GABBR2, GSTM1, HEATR1, ITFG1, NALF2, PODNL1, ZNF814, ZNF816
